Organism: Homo sapiens
Source: Harmonizome dataset Carcinogenome Chemical Perturbation Carcinogenicity Signatures
Set type: small molecule perturbation
Association: gene-small molecule perturbation associations by differential expression of gene following small molecule perturbation
Measurement: gene expression by L1000 assay

Increased expression (130):
- AMDHD2 (amidohydrolase domain containing 2)
- ALDOC (aldolase, fructose-bisphosphate C)
- CARMIL1 (capping protein regulator and myosin 1 linker 1)
- ST3GAL5 (ST3 beta-galactoside alpha-2,3-sialyltransferase 5)
- NR3C1 (nuclear receptor subfamily 3 group C member 1)
- CEBPZ (CCAAT enhancer binding protein zeta)
- ADRB2 (adrenoceptor beta 2)
- SATB1 (SATB homeobox 1)
- MAP7 (microtubule associated protein 7)
- TLR4 (toll like receptor 4)
- RPP38 (ribonuclease P/MRP subunit p38)
- PLS1 (plastin 1)
- NR1H2 (nuclear receptor subfamily 1 group H member 2)
- GPER1 (G protein-coupled estrogen receptor 1)
- PCBD1 (pterin-4 alpha-carbinolamine dehydratase 1)
- DENND2D (DENN domain containing 2D)
- ABHD6 (abhydrolase domain containing 6, acylglycerol lipase)
- PEX11A (peroxisomal biogenesis factor 11 alpha)
- KDM5A (lysine demethylase 5A)
- SLC35A3 (solute carrier family 35 member A3)
- UBQLN2 (ubiquilin 2)
- ANKRD10 (ankyrin repeat domain 10)
- CCL2 (C-C motif chemokine ligand 2)
- CELF2 (CUGBP Elav-like family member 2)
- NNT (nicotinamide nucleotide transhydrogenase)
- PSMB8 (proteasome 20S subunit beta 8)
- ABHD4 (abhydrolase domain containing 4, N-acyl phospholipase B)
- DNAJB2 (DnaJ heat shock protein family (Hsp40) member B2)
- BAD (BCL2 associated agonist of cell death)
- DNMT3A (DNA methyltransferase 3 alpha)
- IKBKE (inhibitor of nuclear factor kappa B kinase subunit epsilon)
- NSDHL (NAD(P) dependent 3-beta-hydroxysteroid dehydrogenase NSDHL)
- PLEKHJ1 (pleckstrin homology domain containing J1)
- CREG1 (cellular repressor of E1A stimulated genes 1)
- KIT (KIT proto-oncogene, receptor tyrosine kinase)
- BAMBI (BMP and activin membrane bound inhibitor)
- MBNL2 (muscleblind like splicing regulator 2)
- RPS6KA1 (ribosomal protein S6 kinase A1)
- IRF8 (interferon regulatory factor 8)
- PYCR1 (pyrroline-5-carboxylate reductase 1)
- NFKBIA (NFKB inhibitor alpha)
- HAVCR1 (hepatitis A virus cellular receptor 1)
- WASF3 (WASP family member 3)
- SLC2A9 (solute carrier family 2 member 9)
- DUSP14 (dual specificity phosphatase 14)
- RALB (RAS like proto-oncogene B)
- NDUFV1 (NADH:ubiquinone oxidoreductase core subunit V1)
- CASZ1 (castor zinc finger 1)
- PPME1 (protein phosphatase methylesterase 1)
- CLPX (caseinolytic mitochondrial matrix peptidase chaperone subunit X)
- STXBP1 (syntaxin binding protein 1)
- FASTKD5 (FASTK mitochondrial RNA regulator 5)
- ZNF692 (zinc finger protein 692)
- NT5DC2 (5'-nucleotidase domain containing 2)
- TSKU (tsukushi, small leucine rich proteoglycan)
- SNX7 (sorting nexin 7)
- DHDDS (dehydrodolichyl diphosphate synthase subunit)
- ADCYAP1R1 (ADCYAP receptor type I)
- IL1A (interleukin 1 alpha)
- NTN3 (netrin 3)
- ZNF318 (zinc finger protein 318)
- COL11A1 (collagen type XI alpha 1 chain)
- SLC75A1 (solute carrier family 75 member 1)
- TRIM9 (tripartite motif containing 9)
- TRAF1 (TNF receptor associated factor 1)
- SNRPN (small nuclear ribonucleoprotein polypeptide N)
- SACM1L (SAC1 like phosphatidylinositide phosphatase)
- SRC (SRC proto-oncogene, non-receptor tyrosine kinase)
- DEF6 (DEF6 guanine nucleotide exchange factor)
- HMOX1 (heme oxygenase 1)
- DCUN1D4 (defective in cullin neddylation 1 domain containing 4)
- SLC1A3 (solute carrier family 1 member 3)
- MINDY1 (MINDY lysine 48 deubiquitinase 1)
- TIMM44 (translocase of inner mitochondrial membrane 44)
- CWC25 (CWC25 spliceosome associated protein)
- MFN2 (mitofusin 2)
- MKNK1 (MAPK interacting serine/threonine kinase 1)
- PRKCD (protein kinase C delta)
- DNMT3L (DNA methyltransferase 3 like)
- PAAF1 (proteasomal ATPase associated factor 1)
- NFIX (nuclear factor I X)
- CPSF4 (cleavage and polyadenylation specific factor 4)
- CCDC86 (coiled-coil domain containing 86)
- HMGCR (3-hydroxy-3-methylglutaryl-CoA reductase)
- MEOX2 (mesenchyme homeobox 2)
- IL3RA (interleukin 3 receptor subunit alpha)
- PAF1 (PAF1 component of Paf1/RNA polymerase II complex)
- HSPA14 (heat shock protein family A (Hsp70) member 14)
- ARFIP2 (ARF interacting protein 2)
- TIMM22 (translocase of inner mitochondrial membrane 22)
- GK (glycerol kinase)
- ELAPOR1 (endosome-lysosome associated apoptosis and autophagy regulator 1)
- SKIC3 (SKI3 subunit of superkiller complex)
- CDK7 (cyclin dependent kinase 7)
- SH3D19 (SH3 domain containing 19)
- FCHO1 (FCH and mu domain containing endocytic adaptor 1)
- MFAP4 (microfibril associated protein 4)
- PGM1 (phosphoglucomutase 1)
- CCP110 (centriolar coiled-coil protein 110)
- TNFSF14 (TNF superfamily member 14)
- CLN3 (CLN3 lysosomal/endosomal transmembrane protein, battenin)
- ADORA2A (adenosine A2a receptor)
- MAP1LC3C (microtubule associated protein 1 light chain 3 gamma)
- PTHLH (parathyroid hormone like hormone)
- PIK3R1 (phosphoinositide-3-kinase regulatory subunit 1)
- SLC5A6 (solute carrier family 5 member 6)
- MICAL3 (microtubule associated monooxygenase, calponin and LIM domain containing 3)
- EVL (Enah/Vasp-like)
- ACADVL (acyl-CoA dehydrogenase very long chain)
- SMPD3 (sphingomyelin phosphodiesterase 3)
- STOM (stomatin)
- EML3 (EMAP like 3)
- ABI3BP (ABI family member 3 binding protein)
- TOM1 (target of myb1 membrane trafficking protein)
- LRRC31 (leucine rich repeat containing 31)
- PMP2 (peripheral myelin protein 2)
- ID2 (inhibitor of DNA binding 2)
- P2RY2 (purinergic receptor P2Y2)
- CCNF (cyclin F)
- SLC66A2 (solute carrier family 66 member 2)
- FGFBP1 (fibroblast growth factor binding protein 1)
- TSLIG3A (tRNA splicing ligase complex subunit 3A)
- PRPF31 (pre-mRNA processing factor 31)
- TULP4 (TUB like protein 4)
- DMD (dystrophin)
- LOC124907782 (dual specificity protein phosphatase 22)
- SPAG7 (sperm associated antigen 7)
- IL11RA (interleukin 11 receptor subunit alpha)
- HMGB3 (high mobility group box 3)
- MACIR (macrophage immunometabolism regulator)

Decreased expression (115):
IARS2, VAT1, ST6GALNAC2, TM9SF3, ZW10, GDF15, PCNA, NGRN, HSD17B11, CASP7, TCFL5, CCNB2, TOR1A, TM9SF2, SQOR, GNAS, SPAG4, TIMM9, PRCP, TUBB6, XRCC5, AGL, LSM5, SUPV3L1, NTAQ1,
SCAND1, PECR, HAT1, NDUFB4, DECR1, MYL12B, ATP6V0B, KIF14, KBTBD2, RGS2, PSMG1, WASHC4, HIF1A, CIRBP, HDAC1, FAIM, CAB39, IER3, TBC1D31, ANXA7, DHRS7, GMFG, NKIRAS2, NCK2, BZW2,
STN1, MAP4K4, KDM3A, ARPC2, TCTN1, PPP2R3C, TCEAL4, TIMM17B, TEX10, HYAL2, CLEC11A, CTDNEP1, TMSB15B, SNX11, NGFR, STK16, UBE2C, WASHC3, NPTX2, RAB21, ASCC1, SOCS2, SMARCB1, SMNDC1, DYNLT3,
JUP, COA3, MNAT1, GTPBP8, FUT1, ZDHHC13, CDC7, PTMA, ENOPH1, ADGRG2, CD200, MUC16, CHIC2, NUP93, MMADHC, ELAC2, PGLS, BBLN, POLR2I, BCAS3, ITGAE, DYNLRB1, ARPC3, MYL9, KIFC1,
BTBD1, HDAC2, NPM3, PIGP, RNASE7, PTPN14, AP1S1, ALG5, DSCC1, TRIM39-RPP21, TXLNA, TBC1D15, FZD10, ARAP3, DUSP6

Gene set: CRCGN011_HEPG2_24H:P01
dehydroepiandrosterone 40.0 um perturbation at 24 h in HEPG2 (Carcinogenome)
